Organism: Homo sapiens
Source: Enrichr library LINCS L1000 Chem Pert
Set type: genes differentially expressed after treatment with a drug or compound
Resource: https://clue.io/

Up-regulated or higher (51):
ACTA1, AZGP1, CCND2, CKM, CPA3, CXCL3, CXCL8, CXCL9, CXCR4, EPCAM, FOXO1, GABRP, HES1, HNRNPD, IGHM, IL1R2, KLHL41, LCN2, LDB3, MARCHF3, MB, MXRA5, MYL1, NBPF10, NEAT1,
NEB, PAN2, PEG10, PEG3, PLA2G2A, POU2AF1, PTX3, RAP1GAP, RGS10, RHOV, RORA, SLN, SLPI, STC1, STEAP1, TCN1, TIMM22, TNNT1, TPD52, TSKU, TSPAN8, TTN, TXNIP, UCHL1, VTCN1,
ZBTB38

Down-regulated or lower (38):
SPINK2, TMX1, SLC25A46, LDLR, PECR, BAALC, ATP9A, SLC5A3, CEACAM5, TIMP3, KRT13, FEZ1, SFN, HBB, TFRC, SCD, SOWAHC, LMO2, C2CD2, AQP3, NACC2, SC5D, CSRP1, NEK7, GNPTAB,
S100A8, GLS, HOPX, SPRR1A, PCP4, PMP22, DCK, UTP14A, S100A7, CCND1, RNF11, SPRR3, SERPINB3

Gene set: LJP006 MCF7 3H-QL-X-138-10
